Organism: Homo sapiens
Source: Harmonizome dataset NIBR DRUG-seq U2OS MoA Box Gene Expression Profiles (part 2 of 2)
Set type: drug perturbation
Association: gene-drug perturbation associations by differential expression of gene following drug perturbation
Measurement: gene expression by RNA-seq

Decreased expression, continued:
CUEDC2, MRPL43, BABAM1, CCNF, SMAD6, DRC4, PPIL2, TPI1, JPT2, GMPPA, UNC45A, THOC6, TOMM22, RPL7A, PRPF6, DCBLD1, COPZ1, TMEM222, RMND5B, APBA3, SF3B3, APEX1, LMNB1, COMMD5, HDGF,
CXXC5, MAPK12, TSR3, GNA12, RAB15, STX4, RNF40, ADGRG1, GMPPB, PKMYT1, PLCXD1, ENTPD6, MYPOP, TWF2, ARL4C, EEF1A2, LSM10, DOK1, TEDC1, COX14, LDHA, MT1E, PHKG2, PCIF1, CCDC142,
ITPKA, KIAA0319L, ORAI1, POLD2, FSCN1, PSMB6, CDIP1, DLGAP4, ISCA2, TNS3, SNAPIN, TUFM, UBAC1, RBMX, POP5, DPP3, FOXO6, TSEN54, TRIOBP, MCM3, PUSL1, DUS2, TK1, ALDH3B1, MED29,
TELO2, SLC6A8, SPAG7, PEX16, UNC13D, SNRPA, KIF4A, RTKN, AURKA, UNKL, RFC2, PTOV1, POLD1, IRF3, DNAJC30, POLR3D, S100PBP, PDLIM2, MXD3, KATNB1, EGLN2, LRRC14, DIPK1B, PAQR4, LPCAT1,
NRM, FOXS1, DBN1, AAAS, DENND5A, NUDT16, NHP2, NCF2, CPA4, SNRNP200, CRYAB, IFT43, DALRD3, EDC4, SREBF1, SLPI, SALL2, AP1S1, TTF2, UBE2T, MTHFD1, TRAPPC12, PRKAG1, MTFR1L, ACTG1,
CD70, HDLBP, UBE2J2, CIRBP, ANTKMT, RPUSD1, DYNLL1, CCT3, VDAC2, CCNE1, EMG1, AP3D1, CDKN3, TIMM10, ESPL1, MIMS2, TAF11, PSMD8, CUEDC1, BABAM2, APEX2, AP1M2, FAM89B, BCAT2, DPM3,
CCDC24, HAUS4, KLHDC3, ING4, PHLDB2, MRPS25, COA4, KIFC1, CREB3L1, APOBEC3B, EXOSC2, KIF20A, CALM2, ZER1, QPRT, ERBB2, TUBA4A, RBCK1, YDJC, KIF18B, MRPS14, TEX264, COQ9, RNF187, NSUN5,
GINS4, FAM3A, TMEM205, SELENOO, EXO5, TPGS1, CCDC102A, ENDOV, AP2A1, OXA1L, PLEKHG3, PRR13, SYTL1, GLIPR2, PMVK, DPEP3, FBH1, TTLL12, GTF3C5, PGRMC2, SLX1B, MEX3A, TAFA5, VCP, CNPY3,
SLC35A4, ABCF2, BRD3, NECAB3, TOP3B, EEF1AKMT4, HSPD1, SLC5A6, NCKIPSD, SNRPG, PNKP, RUVBL2, AKIP1, RAB24, MRPS18A, BCKDHA, PRNP, RBM8A, PPP1R11, ELOVL1, IMPDH1, CIB1, YPEL1, NDUFS8, DCAF8,
ORMDL2, ARVCF, DMAC1, PINK1, CREB3L4, ALKBH6, SCO2, PPP1CA, CCDC107, MBLAC1, AKR7A2, EPHB3, IL18, SUV39H1, DVL2, TBC1D25, ARMC7, TMEM258, RFXANK, RUVBL1, FPGS, ATP6V1F, GTPBP2, GTF2E2, DNAJC9,
WFS1, RAD9A, GLI2, DOK7, CDC25B, RASA4B, PPOX, CBY1, MMP24, DTD1, TTC31, GPATCH4, BRD3OS, ZDHHC16, DELE1, RNF34, GLI3, PICK1, FAHD2A, CDC34, ZNF467, IRS1, MRPL13, LAGE3, HDGFL2,
TIMM8B, SDC3, RIOX1, TGFBI, PTRHD1, DNMT1, TMEM185B, TBL3, GRWD1, SPRYD4, ARID5A, BOP1, THEM6, POC1A, SMIM29, HOOK2, E2F1, DSN1, PSME3, TRAPPC1, HERC2, ALDH16A1, HACL2, GPS1, RPP25L,
ATP5MC2, CHLSN, TP53I3, PRKCZ, DUSP3, PLXNA3, FGD1, FAF1, STOML1, EPHB6, JMJD7-PLA2G4B, MAPK8IP1, ANAPC16, CDT1, MRPL45, FANCG, DCTPP1, SRSF9, PLK1, TBC1D22A, FADS2, TRIP10, MIIP, MAP7D1, AGPAT2,
MED22, PSMB9, CPTP, NT5C, ADA, TULP3, OSBPL5, DNLZ, MCM6, ZNF106, NCAPH2, DNAJA3, TXNRD2, CSNK1D, INPP5J, TCF19, TAB1, ANKRD52, SPAG5, ERI3, OGDH, GPKOW, NAA10, CHMP7, DYNLT1,
SYNGR1, PWWP3A, BORCS8, NIPSNAP2, KCTD17, CLTCL1, STX10, DAG1, AIFM2, RABAC1, C1QTNF2, ARHGEF17, EIF2B5, C8orf58, NAT14, FSD1, ECI1, TMEM138, SMARCA4, MTMR14, SRSF3, NUDT22, MUS81, GSTZ1, NME3,
ADSL, GTPBP3, CTIF, RAB7B, KRT15, BRCA1, RBFOX2, CZIB, EEFSEC, LDLRAP1, CDC6, ZNF395, VAC14, LRR1, SUN2, FZR1, RNF26, ANXA6, IDH2, HMX2, CCDC85C, KHK, TNS1, MPLKIP, ATRIP,
GPRIN1, NLRP2B, SH3RF3, ZFYVE19, CDR2L, RFNG, RAB34, FAM111A, BAIAP2, CLPP, NUBP2, NADK, NDUFS3, NSMCE1, DNAJC5, MPC1, DDB1, FLOT1, RHOBTB3, QTGAL, LCMT1, GTF2IRD1, UBE2L6, RGS19, GPANK1,
FAHD2B, CTPS1, TNIP2, PIAS3, SEPTIN5, XPO5, SNRPB, PSENEN, LPCAT4, RBM23, PLEKHG2, TRIM28, BOK, KIF11, VKORC1, SLC35F6, C11orf71, ACTR1B, IL11, ARL2, TMEM69, PLCB3, KNOP1, PRPF19, MRGBP,
NCOR2, RAD51D, NLRX1, MAGI1, ACD, ALDH3A2, KCTD20, ALG1, LONP1, NACC2, RABGGTA, STX5, L1CAM, ARRB1, MCAM, FAM229B, POLR2J, SFT2D1, OCEL1, HOMER3, JTB, NUP98, DFFA, EHD2, TSPAN17,
MYO9B, CHTF18, RNF31, RECQL5, KIF22, PTMA, RAB26, ABHD16A, BLVRB, MAP4, TMUB2, ENDOG, ETHE1, LRSAM1, RSAD1, PCLAF, TRADD, LOXL4, PPM1M, EIF2S3, AP5B1, MKI67, NELFB, RAB11FIP4, KLHL25,
ATN1, ABHD11, ING5, LPCAT3, ST6GALNAC5, NACC1, ADGRE5, URM1, CHAF1A, RUNX1, L3MBTL2, CTBP1, GADD45GIP1, ARHGEF11, PRPF40B, PTPRA, GP6, RER1, SLC1A5, NLE1, SUPT5H, E2F4, METTL26, FANCC, ECSIT,
NIPSNAP1, TOMM40, MAP4K2, LOXL1, RAB43, MAGED2, CCND3, PLIN3, EEPD1, SLC26A6, DENR, CXCL14, ENO2, HDHD5, HEXD, HEMK1, MAF1, COQ4, PFDN1, POLL, TBC1D16, SSH3, LBX2, SF3B2, WDR13,
MAPKAPK3, INTS5, MSTO1, NASP, GPC1, SAYSD1, RCC1, ZBTB42, NAP1L4, HDAC7, PHETA2, MAD2L2, UBAP2, SLC25A6, PPP1R7, NPM3, RIPOR1, AP2S1, TUBB, MDFI, GEMIN7, SNN, LSM14A, SRRM5, COL16A1,
HPS6, BDH1, DNASE1, B9D1, CACFD1, AHNAK2, YWHAQ, VPS16, CCDC32, DTX2, CCT6A, MED25, TAF15, WNT5B, NAXE, MPP2, GSTM4, HTRA2, FOXRED1, VANGL1, MRPS26, MFAP2, MDP1, PDE4A, RBX1,
ARF5, CLUH, THAP8, EIF3G, FN3KRP, MED12, DIRAS1, CAMK1, CHMP4B, ATAD3A, AMPH, UXT, MRTO4, DDB2, MICALL2, PGM1, GPSM1, SSU72, DNAJC8, TMEM256, ANP32B, RTN4R, UCP2, RNASEH2C, NUDT8,
TMEM92, POLD4, TMEM53, AMIGO2, IQSEC1, TRIM56, PTGES3, GIPC1, CCNB1, ACOT1, SYNGR2, SOX12, DCTN3, BMP7, NR2C2AP, RWDD2B, HR, MICAL2, ENTPD4, UBE2D2, TMEM259, WNT11, CPSF2, C5orf24, GBA2,
BRI3BP, ZNF771, CCM2, AP2M1, SRMS, ELP5, MAP3K6, RIMS3, KLHDC2, RNASEH2A, FKBP2, STARD8, CKLF, HGH1, UBE2V2, STAT2, STAT5B, PPAN-P2RY11, DCAF11, ACOT13, SDC1, CNPPD1, TIMM23, DPH5, BMERB1,
FUZ, BCS1L, ERAL1, IFT38, GPN2, ANKRD9, INTS3, VPS4A, MYBL2, DMAP1, BIN1, ADAMTSL5, TNRC18, SLC29A4, RECQL4, TIMM50, HMOX2, MAGEA1, BRAT1, SLC10A3, PHGDH, RNF138, FANCD2, CENPT, EIPR1,
DYSF, NOTCH3, GMPR2, PHACTR4, MRPS10, CC2D1A, DNAJB1, MTOR, SLC2A8, ZNF76, CTDSPL, NDUFV3, IPO9, MEIS3, PFKM, EPOR, LIN37, SMIM19, SPC25, PHF23, CDC45, GRHPR, VRK3, CRK, PYCR1,
PPIE, PTPN18, WDR33, APBB1, SLC39A11, CARD10, KIAA1671, TWIST2, SENP3, ASL, TRIM44, VPS26B, DNAJC19, MAN1B1, DAPK3, DNTTIP1, ZNF511, ABCB9, MT1X, PDZD11, ARMCX2, SMUG1, PCED1A, DGCR6L, EFHD2,
CDC42EP1, PARP2, FRMD5, SNX21, ZNF74, ASH2L, PIP4P1, C1orf53, ZNF579, DDX19A, STXBP2, HMGB3, ALAD, HRCT1, FASTKD4, RPL39L, NFATC1, TMEM121, RMI2, COMMD7, XPO7, C1QTNF12, PALM, ARRDC1, SAC3D1,
UCK1, CNDP2, IFT46, RSPRY1, PPP2R5B, CAPN5, TMEM184B, CNN1, ZSCAN18, SPEG, KLHL22, CACNB3, BORCS5, C19orf53, TINF2, CARM1, ACOT2, CHURC1-FNTB, SAMD4A, PRPSAP1, SPC24, TJAP1, WNT10A, CDCA4, FOXP4,
TRAPPC9, IQSEC2, WDR73, PDPN, GEMIN6, RIC8A, CABIN1, TOMM40L, TESK1, MFAP3L, RASGRF1, CCDC88B, C1orf159, HSPBP1, TP53, DNAL4, PNPLA6, HOXB13, TTYH3, JUND, ISOC2, COX15, NAA38, KAT5, PKIG,
CDS2, XPO6, FECH, DEPP1, LRRN1, NOL3, PFDN6, PSMG4, ZSCAN2, MMS19, PDE6D, CCNA2, ATP5F1D, GMDS, CKAP4, EMILIN2, TNFRSF12A, DDX17, RNF115, SYDE1, NSMCE2, PTPMT1, MED11, CCDC71, ACOT4,
TSG101, CSRNP2, PPP1R10, CLSTN1, DOLPP1, EPHB4, DLL3, MRPL52, RPS19BP1, HAUS8, CALB2, AXIN1, TENT5B, GTF2F1, ALPK2, MAPK7, RAB20, MRPS11, AARS2, KLHDC8B, ALOX5, URGCP-MRPS24, LZTS3, ELAVL1, MAP3K11,
PCK2, CPSF1, BAG6, TBCD, ARG2, GTF3C1, NR2F6, UBAP2L, ISY1-RAB43, IVD, SLC33A2, GOPC, REX1BD, N4BP1, MAST3, ACOT7, SLC25A29, TNNT2, SSBP3, KPNA2, ARHGAP10, SRSF7, SPATS2, RAB40C, PRAF2,
CATSPER1, GRINA, FKBPL, ASMTL, PSMD1, KDM1A, PYGB, UGP2, PITPNM1, NDRG3, GDF11, RUNX2, FLT3LG, SUOX, FBXO2, DDX51, SVBP, TRABD, TECPR1, TCEA2, DDX1, LMCD1, HSH2D, TCEAL2, MVD,
PPFIA1, TAX1BP3, AIFM1, DPF2, NUDT16L1, CBR1, NDUFA8, SMYD5, LRWD1, NUCKS1, JOSD2, MAGOHB, TLCD1, STK32C, B4GALT5, TMEM9, COPS6, TCEAL8, C11orf24, RCCD1, TMEM203, SHMT2, DDRGK1, SHMT1, CCT4,
NADK2, PFN2, PCBP2, WDR54, CCNQ, CTDP1, RAD54L, GSTK1, ACLY, CNN2, JOSD1, C14orf132, RAB4B, TRAK1, ID3, ABI3, NDUFAF3, HINT2, TMEM186, PEX14, GLI4, ST3GAL4, WDR62, GNL1, ASTN2,
USP20, GRIPAP1, PIH1D1, TTC23, COX5B, DHRS4, PRIM1, TANK, PXMP4, DENND4B, UACA, GAMT, MGMT, RABIF, PSMA4, ZMIZ1, ANKRD39, SCRN1, RFX5, LZTR1, MAPK8IP3, B4GALT7, EPHB2, SIL1, AARD,
MRPL49, ACADS, RGS12, CAV1, SSRP1, EXOC3, AMDHD2, SPIRE2, TMEM94, PRRC2A, TP73, EFTUD2, SYCE1, KLC1, RANBP3, STK16, TMEM97, ABHD2, ASCC1, RPL23, RBFOX3, SNUPN, FIS1, LGALS1, ANXA7,
ASAP3, ARSI, CTDSP1, FBXW9, GLT8D1, HMG20A, KRI1, PBXIP1, ENGASE, C6orf47, VPS72, ECHS1, TACO1, YEATS2, RNF213, RPS6KA1, LRIG1, LIMS2, KPNB1, CIC, LZTS2, DEK, PLAT, TIMMDC1, MYH9,
VPS51, SMCO4, SAP130, NAA40, RNF41, MIF4GD, DHX16, OIP5, SUPT20H, C15orf40, FAM117A, BMPR2, TNFSF9, HGS, NLGN2, CPSF3, LFNG, ABHD14A-ACY1, GPR162, PIGQ, DEPDC1, PIP5K1C, FASN, C19orf73, BCAS4,
ATF6, GLRX, MIEF2, CAVIN1, SLC67A1, DCPS, TRIM47, ARHGEF10L, MPDU1, PAPSS1, SLC19A1, MAP3K12, ELP6, CDC25C, LYRM4, EIF4B, CDK5, PLEKHO1, IPO5, SLC20A2, PRKAR2A, DPCD, GCDH, ATP2B4, MYRF,
EMD, ST13, FAM174C, MED6, CNTROB, ASPSCR1, GALT, RTL10, ANXA8L1, NUDT18, CLCN7, TMEM120A, APEH, PELP1, PRMT5, ARL4D, FLOT2, PLAC8, CC2D1B, ADI1, VARS2, AIMP2, BOLA1, SLC52A2, TMEM160,
GEMIN4, ID1, TRIM41, CHCHD6, CDK11A, TLN1, NEK6, CSNK2A2, HENMT1, TOM1L2, RAB3GAP1, RFC5, IL7R, ZNF526, RELL2, QSOX2, CTNS, SPATA2L, THAP4, RHOQ, TRIO, SDHAF2, TRIM16, SLC38A10, NUP188,
INTS4, ADGRD1, GLS2, PRR12, ANAPC5, ESRRA, PHF19, RAP1GDS1, TBL2, STK40, ADCK5, MBD5, PRPSAP2, LIX1L, ZNF280D, SGF29, PCBD1, PKN1, SPSB3, SV2A, ZNF446, CPA5, RCOR3, PFKL, ZXDC,
NAT9, CLMB, RUFY1, DEPDC5, PWWP2B, UBE2D4, ZNF662, DNPEP, WDR55, MVK, TSPAN31, CFL2, ATP9B, ELAC2, CYB5R1, PPP3CB, JADE2, PHF1, CDC16, CLIP3, REXO5, NREP, HPCAL1, ZSWIM1, TPCN2,
LIN7B, LCTL, MAT2A, CRYBG2, SLC43A2, GPR176, RTN4RL2, SMAD3, NUP62, HECW1, DPYSL5, MOB3A, STRA6, KDELR3, RIPK1, CORO2A, SIRT3, MAP2K5, FAM234A, ACTR8, GTF3C2, PKP3, TBC1D10A, ACTL6A, INPPL1,
TMEM109, HCFC1, EXOSC4, ARF3, FDX2, OGG1, FIBP, TTC7A, LY6K, ACSS2, PDGFC, RAB29, LZTS1, ZBTB3, TLN2, PFAS, JUP, MCM7, ZDHHC24, NRSN2, CSTF2, WNT6, BSDC1, PATZ1, TCEAL6,
KEAP1, HSP90AB1, GSK3A, ATP5F1A, SAP30, WIPF1, SCRIB, PIGO, SCX, VPS8, SPECC1L, DGLUCY, IPO13, TUBGCP2, RILPL1, PKP4, AAMDC, CKLF-CMTM1, USP54, CDAN1, TMEM140, MOCS1, CAMK2N1, PKD1L2, ERBIN,
NMNAT1, SERP1, CSRP2, LOC102724560, CSTF3, MUSK, ATAD3B, SYT17, MRPS34, CYTH1, SHARPIN, TRPV4, SPACA9, TMEM132A, GNAZ, PLD2, POLR3K, SPATA33, RPTOR, WWP2, HADHA, FSTL3, AURKAIP1, INTS10, PPP1R9B,
SPOUT1, MMAB, RAB33B, PYCR2, ARHGEF19, LAMA5, NUDT13, DYM, TUBB4B, RHBDD3, IKBKE, KIAA1217, WNT5A, HNRNPAB, TEAD2, PPP2R5D, NFKB2, PKN3, R3HDM1, JRK, TARS2, MMACHC, ADRA1B, GLYCTK, B9D2,
IBA57, MRPS9, TTPAL, POLR3GL, UNC5B, ADGRB2, SLC12A4, ZNF133, ZC3HC1, NAPRT, PARVB, RNPEPL1, ITSN1, ANXA10, HEXIM1, HPS4, MLLT6, SLC2A6, NEDD9, ZNF205, STK11, WWOX, UBE2Z, FAM114A1, MLST8,
RNF144A, NUSAP1, RXRA, TCF25, MCCC2, CASP3, STAM2, RNF166, LEMD2, NDUFB10, TUG1, EPB41, RBM42, LDLRAD4, PLPP2, EMP3, SNPH, SFXN5, PHETA1, NEURL1B, DEGS1, ZFP62, RITA1, ANKS3, RBM15B,
STX17, TMEM179B, GET4, TMEM187, ZBED4, ANKRD2, C11orf68, CHST6, TK2, SUPT4H1, DPF1, GNG5, PGLS, ZNF747, MPP3, NRTN, EPN2, METTL23, NDRG2, ACOT8, GYS1, ACSF3, IGSF9, STXBP6, NAT10,
PRR5L, TUBD1, FAM131A, CTNNBIP1, HAUS7, SLC50A1, DGAT1, CBX8, SLC66A1, SH3RF2, SNX6, ANGEL2, NCLN, TXNRD3, SIRT2, COQ10A, TMEM25, ZC3H3, PKD1, MCM4, CLIC3, LHPP, USP39, PTPN3, PRDM15,
NAGLU, EIF2B3, CHAC1, ALG12, ZNF691, RFC4, GNPDA1, EML3, NEDD8, BLACAT1, MIA3, METTL4, DIMT1, CCDC97, CSRP1, ATP5PO, TCF7L1, WDHD1, SFR1, CLCC1, SIK2, CENPI, UBL7, NOL12, CEP89,
UBLCP1, SYTL2, PRRX2, EDF1, SLC35E2B, UBA1, NEIL2, RBIS, PDHB, MAP4K4, KPTN, RNF167, B4GALNT1, ABHD6, ACTN1, CUL7, PAOX, DNM2, USP7, TTC8, SWSAP1, RARA, MEF2B, POMT1, SPG21,
DHTKD1, TARBP2, ISG15, FAM193B, PPP2R3B, MRPS33, DNAJB5, HMGA2, SRXN1, RNPEP, NUDT5, HOXC11, PES1, NRBP1, C3orf18, LAS1L, NR1H2, COG5, ZBTB45, KLC4, WHR1, PPM1F, SPATA24, KAZN, DOLK,
TUBB2B, FANCE, PRICKLE2, OGFR, P3H4, UNC93B1, DPYSL3, NT5C2, CBX5, RGS3, FRMD6, TBC1D10B, RHOT2, SCAMP5, ENKD1, ITGA5, BTBD2, PWP1, KIF17, CORO1B, CDC42SE1, IFT27, MAGEC1, WDR70, SEC22A,
TMEM63A, PWP2, LRIG3, MLH1, TOE1, POLR2A, CCDC22, SNX29, EXOSC7, SYNJ2BP, DCP1B, MRPL58, ANKRD54, FANCA, SEMA3F, DIPK1A, SDR42E1, HYAL3, SCAF1, HIP1, PARP1, JUN, MPP7, AP3B1, NDUFS1,
AHSA1, ARL16, SIRPA, RBMXL1, SURF2, FAM114A2, DHX32, BOLA2B, HMCES, XPC, R3HCC1, EPS8L2, HERC6, ZNF514, ATP8B3, ZNF516, CATSPERH, SLC66A2, MLXIPL, ZNF248, WWC1, PPT2, HNRNPA1, C16orf95, ZDHHC18,
LIMD2, ALDH1B1, OCRL, CNPY4, CTNND1, PIK3R4, NQO2, LZIC, TRIM13, SMARCD2, EXOC7, SDHAF1, SESN3, VAMP8, C1GALT1, PTP4A3, SPPL2B, NUP107, MAGEA11, MAB21L4, PLXNB1, GPC4, CD40, PARP9, MUC3B,
PIGV, PPIL1, AK1, RRM1, IMMT, ARAP3, POLR2E, NOC4L, DNAAF5, TTLL4, CCDC137, NDUFAF8, EMC9, DYNC1H1, GHDC, MINDY4, SLC27A5, HSF1, ETV6, C1orf122, DARS2, PTCD1, ATAT1, TMEM44, MAMSTR,
GNL3L, PTDSS1, VASH1, CROCC, PPP6R2, MSRB2, ZNF768, SHFL, MLLT11, MRPL38, CFDP1, FAM193A, ZNF32, TRO, TIMP3, METTL22, CCT8, NCSTN, SHB, RABL6, MAGEF1, PTGES3L, MAGED4, CENPF, MEN1,
KTN1, CTU2, METTL8, LMNA, CNOT3, GPR137, TRMT10B, INKA2, NFKBID, RPL7L1, TANGO2, RAB11FIP3, ZBTB47, EP400, EPB41L1, SERPINB1, MAPKAP1, NR1H3, CORO7-PAM16, TCP11L1, NLRP4, PIGU, KCNJ3, NABP1, NUMA1,
SLC6A9, SLC25A42, ZMYND19, MAGEB2, MAPK1IP1L, DOCK2, EXOC6, GGA1, DDTL, DHRS4L2, CDIPT, KDELR2, LTBR, SLC39A13, ZNF775, HAGHL, NOL6, MED24, ANAPC2, MTHFD2, CTXN1, PPP5C, DNASE1L2, GSPT1, SLX4,
D2HGDH, FTSJ1, SBNO2, EFR3B, DYNLL2, POLGARF, ARHGDIA, TMEM101, MUC4, ZNF438, TASOR, MMP14, MITD1, FAM120AOS, CEP41, STK39, SEMA4F, COQ2, NINL, ATXN10, ACAD9, HARBI1, PLCG1, USP13, KLHL36,
B3GAT3, DPYSL2, SEC24C, FAM110A, CASP6, FBXL18, TRIM5, SMIM44, NDUFA9, PABPC1L, LENG1, TIMCC, TMEM218, PPP6R1, FANCI, NANS, MYO18B, TBCB, PARP12, PDGFRB, NARS2, SIGIRR, RRP1B, RPH3AL, SMPDL3B,
ATAD5, WFDC3, ORAI3, JPH4, TGM1, DGKA, INO80B, PRR14L, EHD4, FOXRED2, PALM3, DNAJB12, OGDHL, IFRD2, CTF1, ZNF414, TNFAIP1, GRAMD1A, CDCA2, GCAT, AP1G1, MKNK2, ADAR, FKBP5, LMTK1,
CARD8, PNMA6A, SCCPDH, APOBEC3C, KCTD21, PDF, TMEM50B, PLGRKT, YWHAH, LASP1, SEMA3B, METTL17, ASPM, LOC102724023, POLM, B4GAT1, WRAP53, BEX3, NCAPH, HRNR, HSPB2, ASGR1, DUSP28, TEX2, LRFN3,
PTGES3L-AARSD1, HSD17B11, NSMCE4A, PSME4, TMCO4, SEMA6B, TIGD5, ADORA1, C6orf62, CPNE2, RHPN1, APBB3, GSTO1, STK36, EIF2B4, CDK5RAP3, BAX, CBR4, ZW10, ATG2A, RNF135, CAMK4, LRP10, MYCBP, DHRSX,
MTREX, KRT18, KIF3C, LDB2, ARPIN-AP3S2, ETV4, WRAP73, TRAK2, RTCB, PIGM, DDX18, CREB1, PIGBOS1, SLC25A35, FAAP24, B3GNT3, CCDC152, CCL26, TMEM120B, STK11IP, NUP37, ANP32A, S100A3, SLC22A17, GFER,
AP1M1, PRR36, ZNF671, ECH1, SUPT6H, ZFYVE26, TOP1MT, PELI3, HSCB, TESC, STAT1, UMPS, ALDH7A1, PMEPA1, MANEAL, ASPHD2, EXOSC1, SEMA4C, REPS1, RASGRP2, KIF24, DNMT3B, RNF103-CHMP3, C1QL4, CLSPN,
USO1, GSE1, ZBTB22, LCAT, IKBKG, LACTB, ERCC1, SEPTIN3, TMEM250, WDR77, POLR1A, GALNT18, MN1, SH3BP1, ZNF688, TLCD3A, VIM, GATB, STRBP, BTN3A1, TFDP2, EME1, FLNB, CELSR3, SPATA12,
SLC44A2, FGF21, ZFAND2B, RAD23A, CEP55, GDI2, MRAS, SAMHD1, RCAN3, FCMR, CCDC28B, MYBBP1A, TTLL3, CABLES2, POLD3, FBXL19, EIF4EBP2, DNAJB2, SERTAD3, MCTS1, NKIRAS2, KLHL12, RDH11, NICN1, RBPMS2,
COL26A1, MIER2, SH2B2, RTL8C, MED8, C12orf57, ZBED8L, AKAP10, CAMTA2, KIAA0513, DEDD, ZNF641, BMP1, XRCC3, SEPTIN8, MRM1, TRIM45, DDX46, ABAT, STAT6, SHC1, LTO1, SLC2A10, TRIP11, CPEB1,
BATF3, STIP1, TEFM, LMO4, BOD1, SLC35B2, PLEKHG4B, MAD1L1, PDE4DIP, TIPE1, CSKMT, CMTM8, CA12, KCNK6, ARSA, WDR76, TLCD5, B3GNT4, CUTC, FAM111B, CALCOCO1, GTF2H4, C9orf72, KRT34, SS18,
ZDHHC6, CCNO, C2orf68, RUBCN, ARRB2, PRMT6, TANGO6, PLOD1, DCUN1D2, MZF1, CUL9, CIAO3, CCDC8, TM7SF2, BRICD5, C14orf119, BPNT1, SART1, HNRNPUL2, SNX14, AGL, RACK1, GINS1, NEDD4, GDPD5,
CMC1, HAGH, ATL3, SYMPK, FOLR2, TRIP6, NUMBL, NCS1, PPM1J, DNM1, FAM187A, CDK5R2, DGCR2, AP5S1, DTNBP1, WNK2, CLNS1A, PSPC1, MADD, STRADB, PRR14, RAD17, DVL3, ABCD1, GNAI2,
IFT140, NUP210, MTHFSD, MROH6, DECR2, DISC1, PIANP, CENPP, SLC1A4, ACYP1, ALKBH4, MRTFB, ITPRIPL2, GATAD1, RGL2, TCTN2, EIF2AK1, FAM110D, XPNPEP3, LRRC4B, BEAN1, EIF4A3, PDLIM4, EXTL3, FYCO1,
ENG, SLC25A26, IDH1, CERS4, CCDC134, AKT3, TRAF7, DGKD, PCGF3, PARVG, CBX7, FAM53C, MOB3B, TRMT61B, AXL, PAQR8, MFNG, ANKRD40, FBXO16, PIK3R3, RNASE12, TOX2, PPP1R26, NAV1, CIZ1,
CCDC106, HDAC6, DUSP9, C6orf89, UBL4A, C1D

Gene set: BA-56-QV45_10uM
Dose=10uM, Dorsomorphin, AMPK Inhibitor targeting PRKAA1 (Novartis, 11524144)
Link: https://pubchem.ncbi.nlm.nih.gov/compound/11524144
